Perturbed factor: FOXO3A (DataSet_03_098)
Species: Homo sapiens
Database: KnockTF
Method: differential expression after knockdown or knockout of a transcription factor or cofactor; direction is not given

Most changed genes, in the source's order (500):
CMPK2, SAMD9, IFI44L, IFIT3, PSMB8, TRIM22, PSMB9, IFI44, OAS2, IFIT2, AGR3, HERC5, LAMP3, IFI27, RTP4, IFIT1, BST2, MX2, UBE2L6, TRANK1, XAF1, NMI, SHFL, DDX60, FGF13,
BATF2, SCUBE2, CALCR, USP18, TAP1, GIMAP2, PARP12, ABCA12, OAS1, RSAD2, SP110, MX1, GMPR, SYBU, PARP9, GBP3, OAS3, ERRFI1, ARNT2, IFITM1, TMEM140, CCL5, TAP2, CEACAM6, TRIM21,
OASL, IFIT5, HMCN1, FAS, TRIM16, ISG20, SLC2A10, ELAPOR1, LGALS3BP, DSCR8, RIGI, IFNB1, CSTA, NTN4, HLA-B, PLAT, ISG15, PLCB4, PKIA, STAT1, DDX60L, IFIH1, HLA-C, SAMHD1, ASCL1,
S100P, IFI35, UBE2E2, DTX3L, COL3A1, GRB14, ZNFX1, MUCL1, CCDC83, SPRR1B, BAX, NBPF4, HLA-A, NLRC5, CRISP3, IRF7, KRT6A, TIMP2, SLC1A1, ITM2A, KLK11, GALNT7, PLSCR1, VAV3, CEACAM5,
PCDH8, IL20, PAPSS2, AGR2, ERC2, COBL, HLA-F, PXDN, EIF2AK2, APOL3, UGDH, EPDR1, CALB2, CLIC3, TRIM17, MUC1, SH3BGRL, SLC22A15, MACC1, PARP14, TNFSF10, SP100, BLNK, FZD6, RDX,
MATCAP1, KRT23, PRICKLE2, TFF3, BMP5, KLF4, STT3A, SCIN, HCP5, TMEM87B, COXFA4L3, RLN2, CA2, ELOVL7, GBP1, TDRD7, IFT70B, RAMP3, FAT1, BTN3A2, H2BC17, MEIS2, TP53INP2, SOX9, IRF2,
ATP6V0A4, RPS6KC1, MAP4K3, EGR3, UGT2B15, HERC6, MVP, FHL1, SLITRK6, SOX2, KRT20, HS3ST3A1, TCF15, RBM43, RNF149, ADM, SETBP1, H3C2, TRIM38, APOD, H2BC4, COL4A6, ZNF516, IFITM3, ATP8B2,
SMAD1, H4C8, PNPT1, ARRDC4, CDH18, GNL3L, WIPI1, OPTN, MLKL, HEATR4, SECTM1, UPK3A, CCDC77, IFITM2, COL5A2, LXN, SLPI, RLF, DHRS3, LOC155060, CCR1, SIDT1, MAP2, NMU, MOV10,
FOXO3, UPK3B, PRRG1, BBS12, ZDHHC23, CD36, CXCL14, ENPP4, IRF1, SLC16A14, PRSS16, CXCL16, SYN3, PMAIP1, GPR158, SASH1, C3orf52, TNFRSF21, CAPN8, CPE, SERPINA1, HAPLN1, PATL2, BEX5, SSC5D,
C1orf226, ZFYVE26, FCGRT, SAXO6, PHF11, RSPH1, UBE2M, H2BC21, SGPP2, AP1S1, HLA-G, LOXL1, PKD2, ADCY6, MYD88, DLST, LYSMD3, MDK, MBNL3, SLIT2, RAP2C, TMEM45A, ASTN2, VANGL1, TAF1D,
PCGF5, ADAR, SLC39A7, TM4SF1, DNAJB2, TOX2, MTFMT, PITPNB, TMEM268, SULF1, HOMER1, MYO16, SHISA5, ZNF738, MFSD6, RIT1, PHOSPHO2, TRIM56, OPHN1, NFKBIZ, PKIB, MEX3B, PLEKHA7, S100A16, MICB,
C14orf132, EML1, LGALS9, B3GALNT1, PCP4, GFRA1, TSPY1, SYCP2, IL15RA, GCHFR, C5, EAF1, CYP1B1, CADPS2, ARMCX2, CELP, GPR143, PCDHB14, HDX, ZNF680, ITIH2, MIA, CTSH, HMGN5, EHHADH,
SLC16A9, IFI6, IFT70A, MBOAT1, KCNE4, FAM184B, TIPE1, CLSTN1, ZNF251, CSGALNACT1, SLC16A4, RET, SLC12A5, MEIS1, PYGL, PDIK1L, GPRIN3, ZG16B, NUCB2, PFKFB3, FRMD5, SSTR4, NAP1L2, S100A14, PLEKHA4,
EGF, EIF5A, CFAP44, THOC6, MIR34A, INPP1, BAMBI, TGFBR2, FAM193A, DPEP1, CALML5, MAP7D1, SRFBP1, IL15, KRABD2, UBP1, NSMCE3, SLC41A2, TMEM150C, DCAF12L2, ABCA5, ZP4, KPNA5, CCRL2, FOLR1,
HLA-J, RFXAP, SDC1, ARMCX1, EIF4EBP1, KCNJ8, EFR3A, CTNND2, SCG2, TFF1, NPY1R, KLHDC7B, LDLRAP1, ADGRE3, LOC389765, ATP6V1A, ULBP2, ATF4, NCKAP5, PLPP1, WHRN, GPR87, LENG1, SPAG1, ARL5B,
ZC3HAV1, DCAF17, PEX12, ENPP5, FKBP10, TRIM35, ST6GALNAC2, STX17, DNAJC17, TTC14, LOC401052, RERG, ARRDC3, ARL13B, LRRC47, INTS6L, LAP3, SPDYE2, SCD5, TAPBPL, IGF1R, GNB4, MAN2B2, AMIGO2, CLDND2,
C8orf48, BCAS3, CAV1, ST3GAL5, NBPF1, CARMIL3, OSTM1, FBXL9P, TRPM2, MATN3, RGS22, ZNF700, PLEKHF2, FAR1, LEAP2, EPC2, CTSC, ARSF, TRIM14, PTGFRN, COL4A5, SCARNA15, CYFIP2, ZNF670, PIAS3,
CAPN2, CLSTN2, PAFAH2, BCAT2, ZNF222, DUSP6, FEM1C, RNMT, PITX2, KLHL15, LIF, PCDH7, GBF1, TRIL, TMEM123, GALNT12, SLC46A3, ZXDA, GPCPD1, LIMK2, ADCY4, ZCCHC24, DLL1, CXCL10, TPK1,
FBXO16, RIMKLB, ADGRF4, IL4R, WASF3, EPRS1, S100A2, GCNT1, FRMD3, ZSWIM5, ZNF268, CTSO, DFFB, UPP1, STC1, MPIG6B, ISLR2, DRAM1, JSRP1, GAL3ST1, FABP5, NPY5R, ZNF644, CELSR2, HES4,
APOL1, SELL, GKN2, LHX5, NUP43, CD320, RFWD3, CTHRC1, LENG8, LTA, FILIP1L, KRT33A, FLT3, WDR87, GRM2, MOGS, PLEKHN1, CD3E, CD59, DNAJC6, PAN2, POLR1E, AGBL2, CHUK, EIF3I
